CPC008 PC3 24H-ncgc00242340-01-10.0
Homo sapiens, Enrichr library LINCS L1000 Chem Pert

Set type: genes differentially expressed after treatment with a drug or compound
Resource: https://clue.io/

Up-regulated or higher (46):
ACTG1, ADH5, AGRN, AHNAK, AKAP9, ALDH18A1, ANKRA2, APOE, ARHGAP12, ASIC2, ASRGL1, ATP1A1, ATP2B2, B9D2, C6orf62, CACNA1I, CDH3, CDHR1, CDKN2D, CORO1A, CREB1, CRYGB, DCAF11, DDR2, DDX18,
DRD1, EDEM3, ERLIN1, FN1, GNAI3, GNAS, GSDME, HADHA, HLTF, HOXA11, IGHM, ILK, MAIP1, MCTP1, PMM2, PTK2B, SMC1A, SNCA, TAFAZZIN, UBQLN2, VAV3

Down-regulated or lower (31):
- AAK1 (AP2 associated kinase 1)
- ADAMTS7 (ADAM metallopeptidase with thrombospondin type 1 motif 7)
- ALDH9A1 (aldehyde dehydrogenase 9 family member A1)
- ALDOA (aldolase, fructose-bisphosphate A)
- ALG12 (ALG12 alpha-1,6-mannosyltransferase)
- ASPN (asporin)
- ATP6V0C (ATPase H+ transporting V0 subunit c)
- ATP6V0E1 (ATPase H+ transporting V0 subunit e1)
- ATRX (ATRX chromatin remodeler)
- AURKA (aurora kinase A)
- BCL6 (BCL6 transcription repressor)
- BRD3OS (BRD3 opposite strand)
- CALU (calumenin)
- CARD8 (caspase recruitment domain family member 8)
- CES3 (carboxylesterase 3)
- CLEC1B (C-type lectin domain family 1 member B)
- CLEC2B (C-type lectin domain family 2 member B)
- EID1 (EP300 interacting inhibitor of differentiation 1)
- IGFALS (insulin like growth factor binding protein acid labile subunit)
- JMJD6 (jumonji domain containing 6, arginine demethylase and lysine hydroxylase)
- LSR (lipolysis stimulated lipoprotein receptor)
- MYL9 (myosin light chain 9)
- NPRL2 (NPR2 like, GATOR1 complex subunit)
- NRAS (NRAS proto-oncogene, GTPase)
- PDE4DIP (phosphodiesterase 4D interacting protein)
- PHC1 (polyhomeotic homolog 1)
- PPP1CA (protein phosphatase 1 catalytic subunit alpha)
- QTGAL (queuosine-tRNA galactosyltransferase)
- SPAG7 (sperm associated antigen 7)
- TERF2IP (TERF2 interacting protein)
- UBR7 (ubiquitin protein ligase E3 component n-recognin 7)
